Organism: Homo sapiens
Source: Harmonizome dataset DeepCoverMOA Drug Mechanisms of Action
Set type: drug perturbation
Association: gene-small molecule associations by differential expression of gene following small molecule perturbation
Measurement: protein expression by mass spectrometry

High expression (100):
- DMD (dystrophin)
- DNAH6 (dynein axonemal heavy chain 6)
- NCAM1 (neural cell adhesion molecule 1)
- CCDC91 (coiled-coil domain containing 91)
- UBE2C (ubiquitin conjugating enzyme E2 C)
- PSRC1 (proline and serine rich coiled-coil 1)
- CREG1 (cellular repressor of E1A stimulated genes 1)
- HOXA10 (homeobox A10)
- ENKD1 (enkurin domain containing 1)
- PCLAF (PCNA clamp associated factor)
- MAGEF1 (MAGE family member F1)
- CCNB1 (cyclin B1)
- CDC20 (cell division cycle 20)
- LMLN (leishmanolysin like peptidase)
- PLK1 (polo like kinase 1)
- ZFYVE9 (zinc finger FYVE-type containing 9)
- RRM2 (ribonucleotide reductase regulatory subunit M2)
- PTTG1 (PTTG1 regulator of sister chromatid separation, securin)
- CCNA1 (cyclin A1)
- TK1 (thymidine kinase 1)
- KMT2B (lysine methyltransferase 2B)
- CCNA2 (cyclin A2)
- MYO15A (myosin XVA)
- CLSPN (claspin)
- TOP2A (DNA topoisomerase II alpha)
- CCNB2 (cyclin B2)
- ANLN (anillin, actin binding protein)
- FBXO5 (F-box protein 5)
- AZGP1 (alpha-2-glycoprotein 1, zinc-binding)
- DLGAP5 (DLG associated protein 5)
- NAF1 (nuclear assembly factor 1 ribonucleoprotein)
- UBE2T (ubiquitin conjugating enzyme E2 T)
- CDKN3 (cyclin dependent kinase inhibitor 3)
- MSANTD3 (Myb/SANT DNA binding domain containing 3)
- KPNA2 (karyopherin subunit alpha 2)
- CDCA2 (cell division cycle associated 2)
- DTL (denticleless E3 ubiquitin protein ligase adapter)
- CDC6 (cell division cycle 6)
- PBK (PDZ binding kinase)
- RAD51AP1 (RAD51 associated protein 1)
- AURKA (aurora kinase A)
- NEK2 (NIMA related kinase 2)
- PRR11 (proline rich 11)
- SHCBP1 (SHC binding and spindle associated 1)
- DONSON (DNA replication fork stabilization factor DONSON)
- LRR1 (leucine rich repeat protein 1)
- ZNF445 (zinc finger protein 445)
- KIF20A (kinesin family member 20A)
- BUB1 (BUB1 mitotic checkpoint serine/threonine kinase)
- SACK1D (scaffolding CK1 anchoring protein D)
- KNSTRN (kinetochore localized astrin (SPAG5) binding protein)
- PTPN18 (protein tyrosine phosphatase non-receptor type 18)
- UHRF1 (ubiquitin like with PHD and ring finger domains 1)
- FAM111B (FAM111 trypsin like peptidase B)
- CDCA8 (cell division cycle associated 8)
- TTK (TTK protein kinase)
- RAD51 (RAD51 recombinase)
- TYRO3 (TYRO3 protein tyrosine kinase)
- SKP2 (S-phase kinase associated protein 2)
- ASPM (assembly factor for spindle microtubules)
- AURKB (aurora kinase B)
- KIF22 (kinesin family member 22)
- GTSE1 (G2 and S-phase expressed 1)
- CCDC138 (coiled-coil domain containing 138)
- DNA2 (DNA replication helicase/nuclease 2)
- GMNN (geminin DNA replication inhibitor)
- CDCA5 (cell division cycle associated 5)
- MYBL2 (MYB proto-oncogene like 2)
- CTNND2 (catenin delta 2)
- SPDL1 (spindle apparatus coiled-coil protein 1)
- DEPDC1B (DEP domain containing 1B)
- TPX2 (TPX2 microtubule nucleation factor)
- SGO2 (shugoshin 2)
- ESPL1 (extra spindle pole bodies like 1, separase)
- SAPCD2 (suppressor APC domain containing 2)
- RAD54B (RAD54 homolog B)
- C6orf89 (chromosome 6 open reading frame 89)
- RAD54L (RAD54 like)
- KIF20B (kinesin family member 20B)
- ARHGAP19 (Rho GTPase activating protein 19)
- CENPE (centromere protein E)
- WDR20 (WD repeat domain 20)
- TRIM29 (tripartite motif containing 29)
- MCM10 (minichromosome maintenance 10 replication initiation factor)
- CTNNAL1 (catenin alpha like 1)
- EXO1 (exonuclease 1)
- KNL1 (kinetochore scaffold 1)
- HMMR (hyaluronan mediated motility receptor)
- BIRC5 (baculoviral IAP repeat containing 5)
- C5orf34 (chromosome 5 open reading frame 34)
- MIS18BP1 (MIS18 binding protein 1)
- PKMYT1 (protein kinase, membrane associated tyrosine/threonine 1)
- BUB1B (BUB1 mitotic checkpoint serine/threonine kinase B)
- UBE2S (ubiquitin conjugating enzyme E2 S)
- BLOC1S5 (biogenesis of lysosomal organelles complex 1 subunit 5)
- B2M (beta-2-microglobulin)
- G2E3 (G2/M-phase specific E3 ubiquitin protein ligase)
- WDR76 (WD repeat domain 76)
- SUV39H1 (SUV39H1 histone lysine methyltransferase)
- GEN1 (GEN1 structure-specific endonuclease)

Low expression (99):
LRRC49 CDKN1A GDF15 SLC44A2 VGF SLC16A6 FTL BAIAP2 FTH1 SERPINE1 HMOX1 FBXL20 ZBED8 ZNF483 FAM110A NR3C1 CDKN1B SLC26A6 SERINC1 ADIRF CCDC28A RNASE4 KICS2 MEGF8 PGPEP1
TBC1D25 CYP4F11 NUDT12 EIF4EBP2 CES2 MYH13 PLCD1 SLC67A1 ADGRE2 MAP1B C18orf32 CDC42EP3 ELAPOR2 YIPF1 NDRG1 LRP10 PLEKHG1 COL6A6 PLEK IRF9 GLRX TOPORS PSAP PLD6 SERINC5
TIMP3 FHIT AAMDC RNF126 APOBEC3G OAF PCBD1 SDHAF4 SYTL1 RGPD8 DIPK1A COL14A1 TP53I3 UQCRB ICAM5 ABRACL SHFL TSKU MID2 WTAP SYK ZFP64 ZSWIM7 F13A1 ZYX
FBXO44 PSEN2 SF3B4 PLEKHA8 FBF1 PLSCR3 INHBA CERS4 PDGFC ABHD4 ABCD1 FCHSD1 PSMC1 TECPR1 PLA2G12A RABAC1 SNRPF TFDP2 SDSL AKR1C2 NRBF2 ATG4A EML2 L1RE1

Gene set: Betamethasone
A glucocorticoid that has formula C22H29FO5. (Chemical Entities of Biological Interest Ontology, CHEBI_3077)
Link: https://pubchem.ncbi.nlm.nih.gov/compound/9782
